Gene set: Genes Changed In Dorsal Root Ganglia Of Dox Treated FRDAkd Mice At 20 Wk GSE98790
Species: Homo sapiens
Database: Enrichr library HDSigDB Human 2021
Study: GSE98790
Set type: gene signatures collected for Huntington's disease research
Resource: https://www.hdinhd.org/

Genes (26):
CLEC7A, MMP12, C1QB, TUG1, ALDH1A3, TYROBP, STEAP4, USP18, TREM2, CFL1, GYG1, USP41P, MS4A7, C1QC, MMP2, LYZ, CTSS, COL15A1, OGFR, TRMT6, CSRP2, ULK2, P2RY14, EMID1, GUCD1,
GPNMB
